Gene list: chlorphenamine-2217
Species: Homo sapiens
Database: Enrichr library Old CMAP
Set type: genes differentially expressed after treatment with a drug or compound
Resource: http://www.broadinstitute.org/cmap/

Up-regulated or higher (100):
- ABCG4 (ATP binding cassette subfamily G member 4)
- ACACB (acetyl-CoA carboxylase beta)
- ADM (adrenomedullin)
- ASAP3 (ArfGAP with SH3 domain, ankyrin repeat and PH domain 3)
- ATN1 (atrophin 1)
- ATP2A1 (ATPase sarcoplasmic/endoplasmic reticulum Ca2+ transporting 1)
- BTRC (beta-transducin repeat containing E3 ubiquitin protein ligase)
- CCPG1 (cell cycle progression 1)
- CFLAR (CASP8 and FADD like apoptosis regulator)
- CLPS (colipase)
- COL14A1 (collagen type XIV alpha 1 chain)
- CRYGC (crystallin gamma C)
- CTSZ (cathepsin Z)
- DDX51 (DEAD-box helicase 51)
- DGCR5 (DiGeorge syndrome critical region gene 5)
- DGCR8 (DGCR8 microprocessor complex subunit)
- DLK2 (delta like non-canonical Notch ligand 2)
- DMPK (DM1 protein kinase)
- DOK4 (docking protein 4)
- EGFR (epidermal growth factor receptor)
- ELAPOR1 (endosome-lysosome associated apoptosis and autophagy regulator 1)
- FAM76A (family with sequence similarity 76 member A)
- FUBP1 (far upstream element binding protein 1)
- FXYD5 (FXYD domain containing ion transport regulator 5)
- FZR1 (fizzy and cell division cycle 20 related 1)
- GAS7 (growth arrest specific 7)
- GCNT3 (glucosaminyl (N-acetyl) transferase 3, mucin type)
- GLRA3 (glycine receptor alpha 3)
- GNG3 (G protein subunit gamma 3)
- GPATCH4 (G-patch domain containing 4 (gene/pseudogene))
- HBEGF (heparin binding EGF like growth factor)
- HCN2 (hyperpolarization activated cyclic nucleotide gated potassium and sodium channel 2)
- HFE (homeostatic iron regulator)
- HOXB2 (homeobox B2)
- HOXC5 (homeobox C5)
- HYAL1 (hyaluronidase 1)
- IL1RN (interleukin 1 receptor antagonist)
- ING2 (inhibitor of growth family member 2)
- INO80D (INO80 complex subunit D)
- KCNJ4 (potassium inwardly rectifying channel subfamily J member 4)
- KLRG1 (killer cell lectin like receptor G1)
- L3MBTL1 (L3MBTL histone methyl-lysine binding protein 1)
- LEPR (leptin receptor)
- LFNG (LFNG O-fucosylpeptide 3-beta-N-acetylglucosaminyltransferase)
- LIMCH1 (LIM and calponin homology domains 1)
- LOC100288387
- LOC100291860
- LOXL2 (lysyl oxidase like 2)
- MBNL2 (muscleblind like splicing regulator 2)
- MCF2L (MCF.2 cell line derived transforming sequence like)
- MMP25 (matrix metallopeptidase 25)
- MRTFA (myocardin related transcription factor A)
- MTCP1 (mature T cell proliferation 1)
- MYBPC3 (myosin binding protein C3)
- NFKBIB (NFKB inhibitor beta)
- NPFF (neuropeptide FF-amide peptide precursor)
- OAZ3 (ornithine decarboxylase antizyme 3)
- OGA (O-GlcNAcase)
- OPRM1 (opioid receptor mu 1)
- OSGIN2 (oxidative stress induced growth inhibitor family member 2)
- PCNX1 (pecanex 1)
- PGR (progesterone receptor)
- PIK3IP1 (phosphoinositide-3-kinase interacting protein 1)
- PLEKHF1 (pleckstrin homology and FYVE domain containing 1)
- PLP1 (proteolipid protein 1)
- PMCH (pro-melanin concentrating hormone)
- PPP1R15A (protein phosphatase 1 regulatory subunit 15A)
- PPP4R4 (protein phosphatase 4 regulatory subunit 4)
- PTGER4 (prostaglandin E receptor 4)
- PVR (PVR cell adhesion molecule)
- QKI (QKI, KH domain containing RNA binding)
- RAD52 (RAD52 DNA repair protein)
- RDH16 (retinol dehydrogenase 16)
- RND1 (Rho family GTPase 1)
- RNF122 (ring finger protein 122)
- RNF43 (ring finger protein 43)
- S100A8 (S100 calcium binding protein A8)
- SCN10A (sodium voltage-gated channel alpha subunit 10)
- SH2D3A (SH2 domain containing 3A)
- SIRT5 (sirtuin 5)
- SLC11A1 (solute carrier family 11 member 1)
- SLC2A5 (solute carrier family 2 member 5)
- SPIB (Spi-B transcription factor)
- STAC (SH3 and cysteine rich domain)
- STARD8 (StAR related lipid transfer domain containing 8)
- SWAP70 (switching B cell complex subunit SWAP70)
- TBXT (T-box transcription factor T)
- TCF12 (transcription factor 12)
- TNFRSF25 (TNF receptor superfamily member 25)
- TRD (T cell receptor delta locus)
- UTP18 (UTP18 small subunit processome component)
- VDAC3 (voltage dependent anion channel 3)
- VDR (vitamin D receptor)
- VEZT (vezatin, adherens junctions transmembrane protein)
- VGLL1 (vestigial like family member 1)
- VN1R1 (vomeronasal 1 receptor 1)
- WNT16 (Wnt family member 16)
- XYLB (xylulokinase)
- YY2 (YY2 transcription factor)
- ZNF350 (zinc finger protein 350)

Down-regulated or lower (100):
SCML2, RCAN3, TIMM50, PTPRS, DPY19L1P1, ERN2, LINC03124, IFT22, MRPL41, MAP3K20, ZNF37BP, ZNF442, NXPH4, NIPAL2, WNT10B, ZNF696, LRP2, QPCTL, CEL, DNAJA4, CSF1R, DYSF, H1-3, MUC3A, DDX6,
PRR14L, CIDEC, LHPP, POLL, PACS1, SND1-IT1, TRPC5, SIRT2, KDM8, C5, DSPP, SETD1A, SPATA2L, RAB11FIP5, TLR2, H3C6, GPRC5D, HSPA1L, POLH, RNF39, GNG4, DMTN, MYOZ1, LOC100288941, VPS50,
SYNC, NOCT, TEAD1, KYAT1, DGKE, NPIPB15, ENTPD5, CIC, FLJ11710, PIK3R2, RHBDD3, NEUROD4, TGFB1I1, ATAT1, FOXD1, LRCH1, CLCN6, PLA2G3, MSI1, KCNN2, ANXA2P3, CCDC85C, SKI, H4C1, CABYR,
PPP2R5B, CCNT1, CDK3, CDON, LRP5L, H2AC15, DNAJC28, MBTD1, GUSBP3, VLDLR, LY6D, ITGA3, SIGLEC15, PAIP2B, SECTM1, ROBO3, STIM1, MTA2, PIP5K1C, FAAP24, NSD1, BCORL1, PITX2, SLC44A1, TM6SF1
